CPC013 HA1E 6H-st4029573-10.0
Homo sapiens, Enrichr library LINCS L1000 Chem Pert

Set type: genes differentially expressed after treatment with a drug or compound
Resource: https://clue.io/

Up-regulated or higher (96):
- NQO2 (N-ribosyldihydronicotinamide:quinone dehydrogenase 2)
- DTNA (dystrobrevin alpha)
- LMO4 (LIM domain only 4)
- SLC38A6 (solute carrier family 38 member 6)
- NR2E3 (nuclear receptor subfamily 2 group E member 3)
- DPF2 (double PHD fingers 2)
- TCP11L1 (t-complex 11 like 1)
- GNA15 (G protein subunit alpha 15)
- TM4SF1 (transmembrane 4 L six family member 1)
- PPFIBP2 (PPFIB scaffold protein 2)
- HUS1 (HUS1 checkpoint clamp component)
- XK (X-linked Kx blood group antigen, Kell and VPS13A binding protein)
- NUDT21 (nudix hydrolase 21)
- PODXL (podocalyxin like)
- PLVAP (plasmalemma vesicle associated protein)
- CTBP2 (C-terminal binding protein 2)
- PATJ (PATJ crumbs cell polarity complex component)
- LHX1 (LIM homeobox 1)
- PLSCR2 (phospholipid scramblase 2)
- SERPINB13 (serpin family B member 13)
- ALOX5AP (arachidonate 5-lipoxygenase activating protein)
- PRX (periaxin)
- SLC30A10 (solute carrier family 30 member 10)
- RFPL2 (ret finger protein like 2)
- PLXNA1 (plexin A1)
- COCH (cochlin)
- ZBTB35 (zinc finger and BTB domain containing 35)
- RNASEH2A (ribonuclease H2 subunit A)
- TGM2 (transglutaminase 2)
- LETM1 (leucine zipper and EF-hand containing transmembrane protein 1)
- NOX4 (NADPH oxidase 4)
- SRPK3 (SRSF protein kinase 3)
- YRDC (yrdC N6-threonylcarbamoyltransferase domain containing)
- ZNF821 (zinc finger protein 821)
- JTB (jumping translocation breakpoint)
- RIMS2 (regulating synaptic membrane exocytosis 2)
- HAVCR1 (hepatitis A virus cellular receptor 1)
- ZFAND5 (zinc finger AN1-type containing 5)
- HTR3A (5-hydroxytryptamine receptor 3A)
- IL22RA1 (interleukin 22 receptor subunit alpha 1)
- IQCH (IQ motif containing H)
- NPHP4 (nephrocystin 4)
- HSPG2 (heparan sulfate proteoglycan 2)
- SLC22A1 (solute carrier family 22 member 1)
- ASAP2 (ArfGAP with SH3 domain, ankyrin repeat and PH domain 2)
- RASA1 (RAS p21 protein activator 1)
- NFIB (nuclear factor I B)
- TCF20 (transcription factor 20)
- RPA1 (replication protein A1)
- CDKL3 (cyclin dependent kinase like 3)
- QKI (QKI, KH domain containing RNA binding)
- CEP72 (centrosomal protein 72)
- NPEPL1 (aminopeptidase like 1)
- ZNF83 (zinc finger protein 83)
- RANBP9 (RAN binding protein 9)
- RFX1 (regulatory factor X1)
- RREB1 (ras responsive element binding protein 1)
- FLJ42627 (uncharacterized LOC645644)
- IER3IP1 (immediate early response 3 interacting protein 1)
- TAX1BP1 (Tax1 binding protein 1)
- KIF22 (kinesin family member 22)
- SLC29A1 (solute carrier family 29 member 1 (Augustine blood group))
- NFKBIE (NFKB inhibitor epsilon)
- KDM4A (lysine demethylase 4A)
- RTN3 (reticulon 3)
- PLPP3 (phospholipid phosphatase 3)
- LPCAT4 (lysophosphatidylcholine acyltransferase 4)
- GABBR2 (gamma-aminobutyric acid type B receptor subunit 2)
- PTMA (prothymosin alpha)
- WDR7 (WD repeat domain 7)
- CLEC16A (C-type lectin domain containing 16A)
- PIH1D1 (PIH1 domain containing 1)
- SQLE (squalene epoxidase)
- TCFL5 (transcription factor like 5)
- NOX1 (NADPH oxidase 1)
- PPIA (peptidylprolyl isomerase A)
- KCNK5 (potassium two pore domain channel subfamily K member 5)
- ANO10 (anoctamin 10)
- HUNK (hormonally up-regulated Neu-associated kinase)
- NR4A3 (nuclear receptor subfamily 4 group A member 3)
- PRDM5 (PR/SET domain 5)
- DIMT1 (DIM1 rRNA methyltransferase and ribosome maturation factor)
- SSTR3 (somatostatin receptor 3)
- PLXDC1 (plexin domain containing 1)
- NR4A2 (nuclear receptor subfamily 4 group A member 2)
- SOD2 (superoxide dismutase 2)
- SRC (SRC proto-oncogene, non-receptor tyrosine kinase)
- ARHGAP19 (Rho GTPase activating protein 19)
- ITPK1 (inositol-tetrakisphosphate 1-kinase)
- ZRSR2 (zinc finger CCCH-type, RNA binding motif and serine/arginine rich 2)
- SLC3A2 (solute carrier family 3 member 2)
- SPPL2B (signal peptide peptidase like 2B)
- INHBE (inhibin subunit beta E)
- PPP1R14B (protein phosphatase 1 regulatory inhibitor subunit 14B)
- LMX1B (LIM homeobox transcription factor 1 beta)
- PKLR (pyruvate kinase L/R)

Down-regulated or lower (62):
CREB3L1, APOC4, FAHD2A, CTNND1, ABHD2, CNTFR, EVA1B, DLK2, CEP97, ESRRA, GATA3, BCAT2, CALHM2, GGA1, ASIC3, ASGR2, F11R, TNFRSF4, CREBBP, QTMAN, TBC1D31, GRB10, CCL5, BABAM2, DNAJC9,
C2orf72, DNAH3, TBP, CEP83, HLA-DRA, FXYD5, CRYZ, GAB2, APEH, CYP1A1, DICER1, EIF1AX, DDR1, CLUL1, CHEK2, ARL3, TJP1, YJU2, EPRS1, CCL18, ALDH6A1, AP4E1, HADHB, CTNNA1, CALM1,
GRIN1, CACTIN, UFM1, OXCT1, HDGFL3, C9, ABCD1, CBLB, GAPDH, AIMP2, ATXN7L1, TOP2A
